Gene set: AF-53-GC97_1uM
Species: Homo sapiens
Database: Harmonizome dataset NIBR DRUG-seq U2OS MoA Box Gene Expression Profiles
Description: Dose=1uM (Novartis)
Set type: drug perturbation
Association: gene-drug perturbation associations by differential expression of gene following drug perturbation
Measurement: gene expression by RNA-seq

Decreased expression (2):
- CXCL14 (C-X-C motif chemokine ligand 14)
- MXD4 (MAX dimerization protein 4)
